CDH1 OE human GSE32540 sample 1233
Homo sapiens, Enrichr library Gene Perturbations from GEO

Study: GSE32540
Set type: genes differentially expressed after knockdown, knockout, mutation or overexpression of the named gene
Resource: http://www.ncbi.nlm.nih.gov/geo/

Up-regulated or higher (307):
LINC00648, WLS, DOK7, HLA-C, CCDC86, NALF1, ENDOG, MACF1, TRIM22, BST2, PSORS1C2, HSH2D, AHSA1, YLPM1, DKFZP586B0319, NECTIN3, MTHFD1, ENPP4, UTP20, LOC100506076, NEDD8, NEAT1, FAS, IRF9, TIPARP,
POLR1G, AASS, ENPP5, HOXA10, HLA-B, SAMD9, RIMKLB, MCM10, H2BC12L, POLR1F, IFIT1, GBP1, KRT80, ST20-AS1, SLC2A6, LAMB3, DUSP6, SLAIN1, NOP2, GOLGA8B, STRN3, SERPINI1, TRMT6, TRIM52, COCH,
DPH7, AP1G2, NOSIP, TRMT10C, H2BC10, DTL, UHRF1, H2AC17, BRMS1L, PARP12, ANXA8, RBM23, FAM110C, H2BC5, ZNF410, METTL1, NIBAN1, PMEPA1, CIBAR1, CD163L1, PLA2G4A, TMEM158, NFKBIZ, GSDME, SMKR1,
ZNF883, PLCXD2, CHD8, PNP, NAA35, TIMP1, CCDC183, HERC5, CARD16, CXCL8, CHAC2, IFIT5, DHRS1, CENPU, PRPF4, TMX1, RFLNB, MAPK1IP1L, RSAD2, XAF1, NMU, EIF2S1, SLC35B4, PHF14, H2AC8,
PRKXP1, UBLCP1, GDAP1, URM1, IL11, H2BC12, ERH, CDH1, IFI44L, CYP2J2, DUXAP10, EGR3, GJB6, GOLGA1, IFI44, FAM216A, FCF1, ZBTB1, ZBED2, SLIRP, GLRX, UTP4, LOC100129406, PLXNA2, DCP1B,
IFI27, ANKRD36B, HNMT, H1-2, H2BC8, SUPT16H, RXYLT1, KRTAP2-3, NUFIP1, PSMA3-AS1, WDR43, NUP214, MX2, KIF7, H2BC21, ZNF367, GTPBP4, NTNG1, COL4A5, TIPIN, C19orf33, CCDC9B, MRPL52, H2BC9, RASGRP1,
GRWD1, NUAK1, SCAMP1-AS1, IFT70A, SATB1, NPIPB5, FABP5, LOC100288092, DLST, TMEM200A, SLC6A13, FRMD6, LOC100507025, H3C10, LSG1, AMY1A, CCNE2, MCM3, UNG, DNAAF2, PGGHG, EXOSC9, TNFSF10, SNHG20, MAD1L1,
OAS1, LCN2, MIR22HG, RTP4, TMEM45A, MOAP1, IFI16, RIOX1, PSMB7, LINC00342, SNX7, H2AC19, TSPYL4, PLEK2, MAGEA1, SUN3, PNPT1, PLSCR1, ETS1, SURF6, LOC90784, EBNA1BP2, STK31, RADX, CTPS1,
LOC284023, ISG15, H2BC7, NLRC5, SOCS4, H2AC11, IFITM1, CARD6, IFIT3, CGRRF1, DTX3L, CASP1, LONRF3, RNF25, H2BC6, LOC100505946, CSRNP1, HGS, PIGW, SLC25A46, PHLDB2, C14orf119, IL17RB, LIF, CHURC1,
RRP15, CLGN, WASF1, ZNF189, NT5E, EFNA1, TGFB1I1, LAP3, FOSL1, KRT17, TUSC1, LINC00537, FUBP3, IDI2-AS1, CTAGE1, TDRD7, PRPF39, CYP24A1, MARCHF4, LOC100131015, CMPK2, TP53I3, SPOCK1, GPRC5A, PRMT5,
OAS2, WDHD1, LOC727820, LARP6, ITGA2, TSTD2, PABPN1, IFI6, GPNMB, LOC100287515, ARRDC4, PFKFB3, MIR181A2HG, AEN, H2AC7, BTC, LOC145474, PTGS2, FAM106A, DGCR8, GCH1, DHRS4, ZFP37, ALDH8A1, PALS2,
HCP5, GDA, HLA-F, CST6, LOC100506979, LOC100510093, EIF3B, SAG, ABLIM3, DDX60, IL18R1, UGT8, GPC4, KISS1, INPP4B, GINS3, SLC36A4, EME2, LOC114224, NCR3LG1, SLC7A11, LOC100510542, DNLZ, H2BC4, LOC100288781,
RRS1, ANKRD1, RIGI, PRMT6, H2AC6, IFI35, BDNF

Down-regulated or lower (293):
ABAT, ABCC2, ABCG1, ABCG2, ABHD17C, ABRACL, ABRAXAS1, ACBD5, ACE2, ACOX3, ADD3, ADGRA2, ADPRM, AFAP1, AKAP12, ALMS1-IT1, ANKRA2, ANKRD36, ANO1, ANP32E, ANXA6, APCDD1, APOBEC3B, APOBEC3C, APOBEC3G,
APOLD1, AQP11, ARHGAP11A, ARHGAP12, ARHGAP19, ARHGAP21, ARHGEF26, ARRDC3, ASCC1, ASPM, ATP6V1A, BACE2, BAMBI, BEAN1, BIRC3, BIRC5, BLNK, BMP7, BORA, C2orf76, CAB39L, CASTOR1, CAT, CCDC186, CCNA2,
CCNG1, CCNG2, CCNY, CCNYL1, CDA, CDC25B, CDCA3, CDK1, CDK7, CDKN1B, CDKN1C, CENPA, CENPE, CEP55, CKAP2, CLEC7A, CLTRN, CMTM8, CNGA1, COL12A1, CPAP, CPVL, CSF2RA, CSF2RB, CTH,
CTSB, CTSH, CUL4B, CYP2S1, CYP3A5, CYRIA, DBF4, DDAH2, DDB2, DENND10P1, DEPDC1, DEPDC1B, DET1, DIAPH2, DNAJB6, DNMT3B, DOCK8, DUSP13B, ECI2, EGR2, ELF5, ERMP1, ESPL1, FAM114A1, FAM171A1,
FANK1, FBXO5, FGD6, FRAT2, FREM2, FUT4, GAB2, GABARAPL1, GAS2L3, GLIS2, GLYR1, GMCL1, GMCL2, GNE, GOLT1A, GPR37, GXYLT2, HASPIN, HCAR3, HCG11, HMGB1, HMGB3, HMGB3P1, HMMR, HPGD,
ICAM4, ID1, ID2, ID2B, IDH1, IDH2, IGFL2, IL15, IL18, IMPA2, INSIG1, INSR, ITGA6, JADE3, JAG1, JAKMIP3, JCAD, KIF15, KIF20A, KIF2C, KLK7, KRT6A, LAMB1, LAPTM4B, LDAF1,
LEMD1, LGALS3BP, LINC00592, LINC02901, LINGO1, LOC100288911, LOC100310756, LOC100506918, LOC100507039, LOC100509683, LOC100510175, LOC100510649, LOC101927204, LOC154761, LOC389831, LOC646470, LOC728730, LRP4, MAGEA3, MAN2A1, MAOA, MAP3K8, MARCHF1, MARCKSL1, MATN2,
MBOAT1, MCTP2, MEOX1, METTL21A, MGAT4A, MKI67, MND1, MOSPD1, MPHOSPH9, MPP7, MUC16, MXI1, MYH10, NANOS1, NBPF8, NCAPD2, NDRG1, NEBL, NEK2, NEU1, NIF3L1, NIPSNAP1, NTAQ1, NTS, NUPR1,
P2RX4, PANK1, PAQR8, PC, PCAT6, PDCD4, PDLIM1, PFN2, PGM2L1, PHACTR2, PIMREG, PIP4P2, PIP5K1B, PIR, PLAC8, PLEKHA7, PLGRKT, PLPP3, PSRC1, PTENP1, PTTG3P, PXDNL, RAB13, RASA4, RDM1,
RHOBTB1, RSRP1, RTN4RL1, RUMY4, RWDD2B, S100A14, S100A4, SCARA3, SCLT1, SDHAF4, SENP7, SERPINF1, SGCE, SGK2, SGO2, SHTN1, SINHCAF, SIRT1, SKA1, SLC16A4, SLC19A2, SLC2A12, SLC39A11, SLC40A1, SLC6A4,
SNAP23, SNRPA, SNX10, SORBS1, SORL1, SPATA17, SPC25, SPP1, SQLE, STC2, STN1, SVIL, TET1, TFAP2C, TFPI2, TGFBR3, THNSL1, TIPE1, TIPRL, TMEM131L, TMEM187, TMEM254, TMEM60, TNFRSF9, TNFSF9,
TOMM20, TPD52L1, TPK1, TTC7B, TTK, UBE2C, USP28, UST, UTS2, VCF1, VTCN1, WWC3, XAGE2, YME1L1, YPEL1, ZC3H6, ZNF25, ZNF750
